LJP006 MCF10A 3H-radicicol-3.33
Homo sapiens, Enrichr library LINCS L1000 Chem Pert

Set type: genes differentially expressed after treatment with a drug or compound
Resource: https://clue.io/

Up-regulated or higher (79):
ABHD4, ARHGEF2, ATP6V0E1, AUTS2, BAG3, BAMBI, CHI3L2, CLDN10, CTH, CTSZ, CYB561, DDIT3, DHCR24, DNAJA1, DNAJB1, DNAJB2, DNAJB4, DNAJB9, FOLR1, GCLM, GLRX, GSTP1, GUSBP11, HERPUD1, HMGCS1,
HMOX1, HSP90B1, HSPA1A, HSPA4L, HSPA5, HSPA6, HSPB1, HSPH1, HYOU1, IGHD, IGHM, IGKC, IGKV1-5, IGKV3-20, IGKV4-1, IGL, IGLJ3, IGLL3P, IGLV1-40, IGLV2-23, IGLV3-19, IRF7, JCHAIN, JMJD6, JUN,
KIF14, LIMCH1, MAN1A1, MANF, ME1, MLF1, MLLT11, NUCB2, P4HA2, PAPSS2, PIR, PLAAT3, RAD9A, RIT1, RPL38, RPS11, SCYL3, SEL1L3, SERPINH1, SLC35B1, SLC7A11, SLPI, SPR, SQSTM1, STC2,
TNFAIP6, TSPAN13, XBP1, ZNF165

Down-regulated or lower (93):
- ABCA1 (ATP binding cassette subfamily A member 1)
- ACKR3 (atypical chemokine receptor 3)
- ACTG2 (actin gamma 2, smooth muscle)
- ADH1B (alcohol dehydrogenase 1B (class I), beta polypeptide)
- ADORA2B (adenosine A2b receptor)
- ADRB2 (adrenoceptor beta 2)
- AKAP12 (A-kinase anchoring protein 12)
- AOX1 (aldehyde oxidase 1)
- APOD (apolipoprotein D)
- AREG (amphiregulin)
- CALD1 (caldesmon 1)
- CAMK2N1 (calcium/calmodulin dependent protein kinase II inhibitor 1)
- CCND2 (cyclin D2)
- CEBPD (CCAAT enhancer binding protein delta)
- CHN1 (chimerin 1)
- COL4A5 (collagen type IV alpha 5 chain)
- COL7A1 (collagen type VII alpha 1 chain)
- CPE (carboxypeptidase E)
- CSTA (cystatin A)
- CXCL10 (C-X-C motif chemokine ligand 10)
- CXCL11 (C-X-C motif chemokine ligand 11)
- CXCL2 (C-X-C motif chemokine ligand 2)
- DCN (decorin)
- DDIT4 (DNA damage inducible transcript 4)
- DES (desmin)
- DUSP1 (dual specificity phosphatase 1)
- DUSP4 (dual specificity phosphatase 4)
- DUSP6 (dual specificity phosphatase 6)
- EEF1A2 (eukaryotic translation elongation factor 1 alpha 2)
- EGR1 (early growth response 1)
- EGR2 (early growth response 2)
- EPB41L4B (erythrocyte membrane protein band 4.1 like 4B)
- EREG (epiregulin)
- ETS2 (ETS proto-oncogene 2, transcription factor)
- F13A1 (coagulation factor XIII A chain)
- F3 (coagulation factor III, tissue factor)
- FABP4 (fatty acid binding protein 4)
- FBLN1 (fibulin 1)
- FEZ1 (fasciculation and elongation protein zeta 1)
- FOS (Fos proto-oncogene, AP-1 transcription factor subunit)
- GADD45A (growth arrest and DNA damage inducible alpha)
- GBP1 (guanylate binding protein 1)
- GOLGA8B (golgin A8 family member B)
- HBB (hemoglobin subunit beta)
- HES1 (hes family bHLH transcription factor 1)
- HMGA2 (high mobility group AT-hook 2)
- HOXA10 (homeobox A10)
- HOXA5 (homeobox A5)
- IER3 (immediate early response 3)
- IFI16 (interferon gamma inducible protein 16)
- IGF2BP3 (insulin like growth factor 2 mRNA binding protein 3)
- IGFBP7 (insulin like growth factor binding protein 7)
- IRS1 (insulin receptor substrate 1)
- JADE2 (jade family PHD finger 2)
- JAG1 (jagged canonical Notch ligand 1)
- LOC728855
- MCL1 (MCL1 apoptosis regulator, BCL2 family member)
- MT1E (metallothionein 1E)
- MT1H (metallothionein 1H)
- MT1HL1 (metallothionein 1H like 1)
- MT1X (metallothionein 1X)
- MT2A (metallothionein 2A)
- MYC (MYC proto-oncogene, bHLH transcription factor)
- MYH11 (myosin heavy chain 11)
- NFIL3 (nuclear factor, interleukin 3 regulated)
- NFKBIA (NFKB inhibitor alpha)
- NOP16 (NOP16 nucleolar protein)
- OGN (osteoglycin)
- PHLDA1 (pleckstrin homology like domain family A member 1)
- PLAT (plasminogen activator, tissue type)
- PLCB1 (phospholipase C beta 1)
- PLN (phospholamban)
- PLXNA1 (plexin A1)
- RHOBTB3 (Rho related BTB domain containing 3)
- RTN1 (reticulon 1)
- S100A8 (S100 calcium binding protein A8)
- SERPINE1 (serpin family E member 1)
- SFRP1 (secreted frizzled related protein 1)
- SNAI2 (snail family transcriptional repressor 2)
- SPON2 (spondin 2)
- SPP1 (secreted phosphoprotein 1)
- TBX2 (T-box transcription factor 2)
- TFF1 (trefoil factor 1)
- TIPARP (TCDD inducible poly(ADP-ribose) polymerase)
- TLE1 (TLE family member 1, transcriptional corepressor)
- TNC (tenascin C)
- TXNIP (thioredoxin interacting protein)
- VSNL1 (visinin like 1)
- WLS (Wnt ligand secretion mediator)
- ZBTB16 (zinc finger and BTB domain containing 16)
- ZFP36 (ZFP36 zinc finger CCCH-type)
- ZFP36L1 (ZFP36 like 1 zinc finger CCCH-type)
- ZFP36L2 (ZFP36 like 2 zinc finger CCCH-type)
